# GSE176305 0 V 3 ROTENONE HUMAN

Organism: Homo sapiens
Source: Enrichr library RummaGEO DrugPerturbations 2025
Set type: genes differentially expressed after treatment with a drug or compound
Resource: https://rummageo.com/

Up-regulated or higher (119):
- PTPDC1 (protein tyrosine phosphatase domain containing 1)
- CHAC1 (ChaC glutathione specific gamma-glutamylcyclotransferase 1)
- APOD (apolipoprotein D)
- SLCO2A1 (solute carrier organic anion transporter family member 2A1)
- ADCY5 (adenylate cyclase 5)
- NFKB2 (nuclear factor kappa B subunit 2)
- ZNF773 (zinc finger protein 773)
- MAP6 (microtubule associated protein 6)
- DMGDH (dimethylglycine dehydrogenase)
- NIBAN1 (niban apoptosis regulator 1)
- ANKRD24 (ankyrin repeat domain 24)
- PCK2 (phosphoenolpyruvate carboxykinase 2, mitochondrial)
- MAP3K14 (mitogen-activated protein kinase kinase kinase 14)
- PIWIL2 (piwi like RNA-mediated gene silencing 2)
- FUT1 (fucosyltransferase 1 (H blood group))
- EGR1 (early growth response 1)
- ACTN2 (actinin alpha 2)
- KCNK15 (potassium two pore domain channel subfamily K member 15)
- ST6GAL1 (ST6 beta-galactoside alpha-2,6-sialyltransferase 1)
- LRATD2 (LRAT domain containing 2)
- AQP8 (aquaporin 8)
- PHYKPL (5-phosphohydroxy-L-lysine phospho-lyase)
- RAB39B (RAB39B, member RAS oncogene family)
- NR2C2 (nuclear receptor subfamily 2 group C member 2)
- JDP2 (Jun dimerization protein 2)
- FGD5 (FYVE, RhoGEF and PH domain containing 5)
- INHBE (inhibin subunit beta E)
- PHF21A (PHD finger protein 21A)
- MID2 (midline 2)
- SYNPO (synaptopodin)
- RBP4 (retinol binding protein 4)
- KRT16 (keratin 16)
- SH3KBP1 (SH3 domain containing kinase binding protein 1)
- SLC1A4 (solute carrier family 1 member 4)
- VLDLR (very low density lipoprotein receptor)
- UNC5B (unc-5 netrin receptor B)
- CFAP53 (cilia and flagella associated protein 53)
- SASH3 (SAM and SH3 domain containing 3)
- ATP1A2 (ATPase Na+/K+ transporting subunit alpha 2)
- RPS6KA2 (ribosomal protein S6 kinase A2)
- HRK (harakiri, BCL2 interacting protein)
- ULBP1 (UL16 binding protein 1)
- POPDC2 (popeye domain cAMP effector 2)
- PDGFRB (platelet derived growth factor receptor beta)
- EMILIN2 (elastin microfibril interfacer 2)
- AQP12B (aquaporin 12B)
- JMY (junction mediating and regulatory protein, p53 cofactor)
- PNPLA1 (patatin like domain 1, omega-hydroxyceramide transacylase)
- CFAP65 (cilia and flagella associated protein 65)
- MAP3K15 (mitogen-activated protein kinase kinase kinase 15)
- ARK2C (arkadia (RNF111) C-terminal like ring finger ubiquitin ligase 2C)
- PRKCE (protein kinase C epsilon)
- ZNF641 (zinc finger protein 641)
- HIVEP1 (HIVEP zinc finger 1)
- TGFA (transforming growth factor alpha)
- SMIM34 (small integral membrane protein 34)
- ASS1 (argininosuccinate synthase 1)
- SAMD4A (sterile alpha motif domain containing 4A)
- HECA (HECA ribonucleoprotein granule regulator)
- TFCP2L1 (transcription factor CP2 like 1)
- IL20RB (interleukin 20 receptor subunit beta)
- PLEKHG1 (pleckstrin homology and RhoGEF domain containing G1)
- GATA3 (GATA binding protein 3)
- RASAL1 (RAS protein activator like 1)
- KCNE1 (potassium voltage-gated channel subfamily E regulatory subunit 1)
- SPATA18 (spermatogenesis associated 18)
- PELI2 (pellino E3 ubiquitin protein ligase family member 2)
- GARRE1 (granule associated Rac and RHOG effector 1)
- SLAIN1 (SLAIN family member 1)
- GDAP1L1 (ganglioside induced differentiation associated protein 1 like 1)
- RELB (RELB proto-oncogene, NF-kB subunit)
- CEBPG (CCAAT enhancer binding protein gamma)
- CXCR2 (C-X-C motif chemokine receptor 2)
- TSHZ3 (teashirt zinc finger homeobox 3)
- WIPF3 (WAS/WASL interacting protein family member 3)
- STX16 (syntaxin 16)
- SLC43A1 (solute carrier family 43 member 1)
- SPMIP4 (sperm microtubule inner protein 4)
- SHANK1 (SH3 and multiple ankyrin repeat domains 1)
- RIMBP2 (RIMS binding protein 2)
- OSBPL6 (oxysterol binding protein like 6)
- MERTK (MER proto-oncogene, tyrosine kinase)
- TSC22D3 (TSC22 domain family member 3)
- BEND7 (BEN domain containing 7)
- SYNE3 (spectrin repeat containing nuclear envelope family member 3)
- PAQR5 (progestin and adipoQ receptor family member 5)
- PHGDH (phosphoglycerate dehydrogenase)
- POU5F1B (POU class 5 homeobox 1B)
- SHC2 (SHC adaptor protein 2)
- ALOX5AP (arachidonate 5-lipoxygenase activating protein)
- WNT3 (Wnt family member 3)
- GRB10 (growth factor receptor bound protein 10)
- FOXF1 (forkhead box F1)
- NLRP12 (NLR family pyrin domain containing 12)
- FLRT1 (fibronectin leucine rich transmembrane protein 1)
- VSIG2 (V-set and immunoglobulin domain containing 2)
- HPX (hemopexin)
- BARX1 (BARX homeobox 1)
- P2RX1 (purinergic receptor P2X 1)
- NMNAT2 (nicotinamide nucleotide adenylyltransferase 2)
- ADAMTS4 (ADAM metallopeptidase with thrombospondin type 1 motif 4)
- CD72 (CD72 molecule)
- EXPH5 (exophilin 5)
- ANKRD6 (ankyrin repeat domain 6)
- SEMA6D (semaphorin 6D)
- VEGFA (vascular endothelial growth factor A)
- CAMK2N1 (calcium/calmodulin dependent protein kinase II inhibitor 1)
- HS3ST3A1 (heparan sulfate-glucosamine 3-sulfotransferase 3A1)
- SEL1L3 (SEL1L family member 3)
- CPLX3 (complexin 3)
- CALCB (calcitonin related polypeptide beta)
- DAPK1 (death associated protein kinase 1)
- LAMP3 (lysosome associated membrane protein 3)
- WIPF1 (WAS/WASL interacting protein family member 1)
- ADRA2A (adrenoceptor alpha 2A)
- ARHGEF2 (Rho/Rac guanine nucleotide exchange factor 2)
- TOX4 (TOX high mobility group box family member 4)
- CASP5 (caspase 5)
- MTURN (maturin, neural progenitor differentiation regulator homolog)

Down-regulated or lower (214):
ACOX2, ACTG1, ACTL8, ADISSP, ADORA1, AFAP1L2, ANAPC15, ANK3, APOBEC3B, ASF1B, ATP1A4, ATP5F1B, ATP5MC1, ATP5MC3, AURKB, B4GAT1, BCS1L, BIRC5, BSCL2, C1QBP, C1QTNF6, CACNG4, CALM3, CALR, CAMK2G,
CBR3, CCDC85B, CCND3, CD320, CDC25A, CDCA3, CDCA4, CDCA5, CDCA8, CDH12, CDK2, CDKN2C, CENPM, CENPO, CENPW, CHI3L2, CHST4, CYB5B, CYBA, DAG1, DCTPP1, DDX39B, DHCR24, DTYMK, DUT,
DYNC2I2, E2F1, EBPL, ECSCR, EIF4E2, EIF5AL1, ELAC2, ENO1, ETFB, FCAR, FDPS, FEN1, FN3KRP, FOXM1, GALK1, GBP2, GINS2, GINS4, GPNMB, GRPEL1, H1-5, H2AC20, H2AX, H2BC13, H3C13,
HAUS7, HCFC1R1, HDAC1, HDGF, HIGD2B, HNRNPAB, HNRNPL, HNRNPM, HPDL, HSD17B7, IDH2, IGFBP6, IGFLR1, IL1R1, INSIG1, INTS9, JPT1, JPT2, KHK, KIF22, KIF2C, KRT19, KRT32, LAPTM4B, LPCAT3,
LY6E, MAP2K3, MARCKSL1, MARS2, MCHR1, MCM3, MCM5, MCM7, MMAB, MOGAT2, MPDU1, MRFAP1, MRPL23, MRPL41, MRPS34, MRTO4, MYBL2, NAA38, NCAPD2, NME1, NME1-NME2, NMU, NRGN, NRM, NTHL1,
NTS, NUDT1, NUDT8, NUP93, OAF, P2RY6, PDIA4, PDZK1IP1, PGAM4, PIMREG, PKMYT1, PLK1, PLPP3, PLXDC2, PMPCA, POC1A, PODXL2, POLA2, POLD2, POLE3, POLR1A, POLR2L, POTEF, PPP5C, PRADC1,
PRSS23, PSRC1, PTGES, PTMA, QDPR, RAD51, RANBP1, RASL11A, RBX1, RCC1, REEP6, RFC2, RFT1, RGS3, RNASEH2A, RUVBL2, S100A10, S1PR5, SAMM50, SDF2L1, SDHA, SEC14L3, SECTM1, SERPINB6, SH3D19,
SHMT1, SHPK, SIGMAR1, SLC29A1, SLC37A4, SMARCD2, SNRNP25, SOAT2, SPC24, SRSF2, SRSF6, STIP1, STMN3, SUOX, SUV39H1, TFDP1, THOC3, TK1, TMEM109, TMEM160, TOR3A, TRIM58, TSHR, TSPAN15, TSPAN4,
TUBA1B, TUBB, TUBB2A, TUBB3, TXNDC5, UCP2, UNG, VCL, WDR77, XDH, XXYLT1, ZNF418, ZNF488, ZWINT

Study: GSE176305
